Genes Down-Regulated In iSPNs Of 3 Mon HdhQ170 Vs HdhQ20 PMID32681824
Mus musculus, Enrichr library HDSigDB Mouse 2021

Study: PMID:32681824
Set type: gene signatures collected for Huntington's disease research
Resource: https://www.hdinhd.org/

Genes (64):
- Adcy5 (adenylate cyclase 5)
- Ankrd35 (ankyrin repeat domain 35)
- Anks1b (ankyrin repeat and sterile alpha motif domain containing 1B)
- Asxl1 (ASXL transcriptional regulator 1)
- Bag6 (BCL2-associated athanogene 6)
- Baiap2 (brain-specific angiogenesis inhibitor 1-associated protein 2)
- Brinp1 (bone morphogenic protein/retinoic acid inducible neural specific 1)
- Cacnb2 (calcium channel, voltage-dependent, beta 2 subunit)
- Cactin (cactin, spliceosome C complex subunit)
- Casp8ap2 (caspase 8 associated protein 2)
- Celf1 (CUGBP, Elav-like family member 1)
- Chmp4c (charged multivesicular body protein 4C)
- Chn1 (chimerin 1)
- Chrm1 (cholinergic receptor, muscarinic 1, CNS)
- Ckb (creatine kinase, brain)
- Cnr1 (cannabinoid receptor 1)
- Ddit4l (DNA-damage-inducible transcript 4-like)
- Eef1a2 (eukaryotic translation elongation factor 1 alpha 2)
- Ehmt2 (euchromatic histone lysine N-methyltransferase 2)
- Eif4g1 (eukaryotic translation initiation factor 4, gamma 1)
- Epb41 (erythrocyte membrane protein band 4.1)
- Gnao1 (guanine nucleotide binding protein, alpha O)
- Gpm6b (glycoprotein m6b)
- Hs6st3 (heparan sulfate 6-O-sulfotransferase 3)
- Iqsec2 (IQ motif and Sec7 domain 2)
- Kcnab1 (potassium voltage-gated channel, shaker-related subfamily, beta member 1)
- Kcnh3 (potassium voltage-gated channel, subfamily H (eag-related), member 3)
- Klf11 (Kruppel-like transcription factor 11)
- Krt9 (keratin 9)
- Lrfn4 (leucine rich repeat and fibronectin type III domain containing 4)
- Mapk4 (mitogen-activated protein kinase 4)
- Myo5c (myosin VC)
- Myt1l (myelin transcription factor 1-like)
- Nedd4l (neural precursor cell expressed, developmentally down-regulated gene 4-like)
- Phactr1 (phosphatase and actin regulator 1)
- Phyhip (phytanoyl-CoA hydroxylase interacting protein)
- Pld3 (phospholipase D family member 3)
- Plekha5 (pleckstrin homology domain containing A5)
- Plk2 (polo like kinase 2)
- Pom121 (nuclear pore membrane protein 121)
- Ppp2r5d (protein phosphatase 2, regulatory subunit B', delta)
- Prkce (protein kinase C, epsilon)
- Rai1 (retinoic acid induced 1)
- Rbm15 (RNA binding motif protein 15)
- Samd1 (sterile alpha motif domain containing 1)
- Sco1 (SCO1 cytochrome c oxidase assembly protein)
- Sema7a (sema domain, immunoglobulin domain (Ig), and GPI membrane anchor, (semaphorin) 7A)
- Sik1 (salt inducible kinase 1)
- Slc23a2 (solute carrier family 23 (nucleobase transporters), member 2)
- Sntb2 (syntrophin, basic 2)
- Srebf2 (sterol regulatory element binding factor 2)
- Srpk1 (serine/arginine-rich protein specific kinase 1)
- Srrt (serrate RNA effector molecule homolog (Arabidopsis))
- Syt10 (synaptotagmin X)
- Tctn2 (tectonic family member 2)
- Tmem121b (transmembrane protein 121B)
- Trim46 (tripartite motif-containing 46)
- Utp23 (UTP23 small subunit processome component)
- Wnt8b (WNT family member 8B)
- Ylpm1 (YLP motif containing 1)
- Zbtb18 (zinc finger and BTB domain containing 18)
- Zbtb46 (zinc finger and BTB domain containing 46)
- Zfp957 (zinc finger protein 957)
- Zmynd8 (zinc finger, MYND-type containing 8)
